Msi2 Sustains Mll Program GSE64545 1
Mus musculus, Enrichr library RNAseq Automatic GEO Signatures Mouse

Study: GSE64545
Set type: genes differentially expressed between conditions of a GEO RNA-seq study

Up-regulated or higher (250):
Aak1, AC125149.1, Agfg2, Ahcy, Aip, Aldh1l1, Alox5ap, Amfr, Amot, Ankrd44, Ano10, Anxa11, Anxa2r1, Ap5b1, Apobr, Aprt, Arfgef1, Arhgap4, Atosb, Atp2c1, Bak1, Bbln, Bin1, Bst2, C1qtnf1,
C3, C5ar1, Calm1, Camta2, Capn1, Casp4, Cast, Cbl, Ccdc88c, Ccnd3, Ccng1, Cd300e, Cd300ld, Cdc42bpg, Cdc42se1, Cdkn2a, Cdkn2d, Cdkn3, Cdsn, Ceacam1, Ceacam19, Cib1, Ckap4, Clcn7, Clec5a,
Clic1, Cltb, Cnn2, Col1a1, Commd3, Coro1a, Coxfa4l3, Creb1, Csf1r, Csf2rb2, Csn2, Csrp1, Cyba, Dcxr, Depp1, Dgat1, Dgka, Dock8, Dpep2, Dstn, E2f1, E2f2, E2f7, E2f8, Efhd2,
Ei24, Eif3j1, Elf4, Eml3, Emp3, Epha2, Eqtn, Erg, Ezr, Fads2, Fam20b, Fcgr4, Fcgrt, Ffar2, Fli1, Fmo1, Foxm1, Foxred2, Ftl1, Gdi1, Gm10709, Gm12751, Gm13841, Gm14086, Gm14686,
GM17711, Gm1972, GM20388, Gm21370, Gm29216, Gm4742, Gm8210, Gm8815, Gm9522, Gna15, Gnai2, Gpi-ps, Gsg1, Gys1, H2-T11-ps, H2ac21, H60b, H60c, Helz2, Hmgn2-ps1, Hmx2, Hr, Hspa8, Htr2a, Icosl,
Ifi27, Ifitm6, Ift70a1, IL1F9, Il27, Iqgap3, Itgb2, Itpr2, Jund, Kctd10, Kif23, Klc3, Klf2, Klf6, Klhl6, Klk1b22, Laptm5, Lbr, Lgals3, Lrp12, Ltc4s, Lyplal1, Map7d1, Marchf2, Marcksl1,
Mboat1, Mboat7, Mcemp1, Midn, Miga1, Mki67, Mknk2, Mpzl3, Mx2, Mxd3, Myh9, Mylip, Myo1g, Nbeal2, Ncf1, Nfam1, Nlrx1, Notch1, Nt5c3b, Nudt18, Nusap1, Oas1a, Pcsk7, Pde2a, Phlda3,
Pimreg, Pitpna, Pitpnm1, Plaur, Plxnd1, Pnkp, Pnp, Polh, Pop1, Ppp1ca, Prc1, Prickle3, Cap1, Psd4, Ptpn1, Racgap1, Raet1d, Raet1e, Rap1gap2, Rapgef5, Rasgrp4, Rhou, Rigi, Rin2, Rnf26,
Rnh1, RP23-284K1.5, RP23-354L18.8, RP24-447D19.2, S100a8, S100a9, Sc5d, Selenop, Serinc3, Serpina11, Sh2d1b1, Shkbp1, Siglece, Slc15a2, Slc25a24, Slc35e1, Slc36a1, Slc40a1, Slc41a3, Slc66a3, Slco4c1, Sort1, Spg11, Spi1, Spn,
Add1, Srxn1, Stat1, Stat2, Stx11, Syne1, Tacr2, Tagln2, Taldo1, Tanc1, Tapbpl, Tbc1d10b, Tmem127, Tmsb15b2, Trem1, Triobp, Trp53inp1, Trp53inp2, Ulbp1, Unc93b1, Usf2-ps1, Vamp8, Vasp, Zdhhc18, Zmat3

Down-regulated or lower (249):
1700003E16Rik, 1700025G04Rik, 3425401B19Rik, 3830403N18Rik, 4930486L24Rik, 9330151L19Rik, Abhd17c, Acot7, Adam17, Adarb2, Adgra3, Adgrg6, Afap1l1, Ahcyl, Akp3, Albfm1, Aldh6a1, Alpi, Ankrd26, Ankrd63, Antxr2, Arhgap28, Ark2c, Arl5a, Armh4,
Arsg, Art4, Atf6, B3galt1, B3gnt7, B9d1, BC035044, BC049715, BC094916, Bcl2a1a, Bcl7a, C2cd4b, Cacnb4, Cdc42bpa, Cdc42ep4, Cdh15, Celsr2, Cep85l, Cfap69, Cfap74, Chchd10, Chga, Chl1, Clec12b, Clec2f,
Clec2i, Clic5, Clybl, Cnn3, Col5a3, Colq, CR974586.6, Cracdl, Csgalnact2, Ctsl, Cyp2j6, Dact3, Dcps, Dnaaf2, Dsc2, Dusp19, Dync2i2, Dync2li1, Eif1a, Eif2s3x, Eml5, Entpd6, Eps8, Eps8l1, Erdr1x,
Extl3, Fabp5, Fam135b, Fam149a, Fam20a, Fitm1, Fnbp1l, Frat1, Frat2, Frmd5, Frzb, Fubp3, FUT10, G0s2, Garem1, Gch1, Gdf5, Gemin4, Ghr, Gm10232, Gm13410, Gm15459, Gm15557, GM20503, GM21958,
Gm26992, Gm29718, Gm37493, Gm42642, Gm45021, Gm5150, Gm5421, Gm5575, Gm6185, Gm6257, Gm6733, Gm6969, Gm8750, Gpr150, Gprasp2, Grb14, Gxylt1, Hebp2, Hes6, Hmgb1-ps8, Hmgb3, Hnmt, Hormad2, Hspa2, Iars2,
Igf2bp2, Ighm, Ighv1-41, Ikzf2, Il15ra, Insm1, Irag1, Irf2bpl, Kdm5b, Kif3c, Klhdc2, Klhl5, Klrb1b, Ktn1, Lig3, Fez1, Map7, Marveld1, Milr1, Mpo, Msi2, Mterf3, Mtus2, Mxd4, Mylk,
Myog, Myom1, Ncs1, Ndrg2, Ndufa12-ps, Nebl, Nedd4, Nlgn2, Nln, Nog, Myc, Nr1i2, Nrbp2, Nrxn1, Nt5dc2, Pacc1, Padi1, Paqr8, Pcna-ps2, Pdk1, Pear1, Pex5, Phactr2, Phf20-ps, Pkd1l2,
Pkib, Pld6, Plekhg1, Pls3, Plscr3, Rbp4, Pop4, Ppic, Ppm1e, Ppp1r14c, Prg2, Prickle1, Prkcz, Ptk2, Pwwp2b, Rab33a, Ranbp17, Rassf8, Rbpms2, Rnase2a, Rnf26rt, RP24-176A1.3, Rpl29, Sdc1, Serpinf1,
Sgcg, Shisa2, Six4, Skida1, Slc16a1, Slc27a2, Slc28a2b, Slc32a1, Slitrk2, Sms, Sp9, Speg, Spem1, Spns2, Stap2, Sting1, Stk32c, Ston1, Stra6, Sult2b1, Syne4, Tarbp1, Tasl, Tcf7, Tcim,
Tdg-ps, Tdg-ps2, Tfpi, Tmem215, Tmem243, Tmem268, Tnfrsf9, Tnk1, Tox, Traip, Tspan8, Ttc39b, Txndc5, Txnip, Ublcp1, Vegfc, Wdr12, Xpot, Zbtb16, Zfp429, Zfp820, Zfp874a, Zfp938, Zfp976
